Organism: Homo sapiens
Source: KnockTF
Method: differential expression after knockdown or knockout of a transcription factor or cofactor; direction is not given

Most changed genes, in the source's order (500):
MIR7-3HG, COLEC12, SST, COL6A3, IGFBP3, GPR155, KIT, SHISA2, GPC6, DDIAS, BTG2, DEPDC1, GABRP, TRIP13, DUSP5, TMEM87B, SYNDIG1, FBN1, MAP2K6, THSD7B, SPAG5, SESN1, ARHGAP19, TEX19, PITX2,
MIGA1, TSPAN6, MFAP4, NEIL3, PAK3, NME4, BEX2, CD302, PCSK1, HSPA2, CDCA3, CMPK2, SRPX, GK, STMN4, AP1S2, PDZD11, CIART, VCAN, PCDH8, KCNJ12, MT2A, CABLES2, DUSP6, SNAI2,
KDM4B, KANK4, PCP4, PHLDA3, MYBL1, SLC18A2, MELK, H3C7, LOC100129550, NCAPH, SCG5, AURKB, ABRACL, ARC, H2AC6, LPL, GLRB, DCAF12L2, LIX1, SPA17, MNS1, SYNGR3, SLC17A5, TRIM73, HTR3A,
EPB41L4A-AS1, MBOAT1, ITGA4, SYNJ2BP, CXCL14, PTPRR, ERGIC2, UAP1, JAM2, LOC100287482, TPRG1L, H2BC21, TG, TCF7L1, TMOD1, SAMD11, SOX9, CENPA, SEMA5A, RRM2, PRRX2, TMEM45A, C5, BRCA2, NEK2,
SKP2, EXTL2, LRIG3, CDC20, ODAM, TMEM255A, KCNS3, FGF13, KIF4A, KIF18A, GREM2, E2F8, TK1, CRISPLD1, PLD6, HMMR, FERMT2, ANO5, SLC25A26, FKTN, CACNA2D3, CSRP2, PAGE1, GDPD1, ANK3,
CCDC15, FADS1, SUSD1, VLDLR, PRSS58, TFEB, ACAD8, CTSC, GPM6B, AASS, ESPL1, CEP55, IGSF5, NMU, PLK2, PSRC1, POPDC3, LPGAT1, EID2B, SKA3, RNF19B, TRIL, PNRC1, MCM5, TMEM39B,
POLR2C, LURAP1L, EPB41L2, ZNF521, BORA, KLRG2, ABLIM1, MT1X, BLM, SLITRK1, EPS8, NTS, ICAM2, ITGB3BP, CENPE, DOK5, MCM10, LHX8, KDM7A, H3C2, C4orf46, NID2, SLC16A10, OLFML3, PLA2G12A,
DUSP8, NUP43, NYAP1, SPATA18, LOC100128191, WDHD1, SLC30A6, LACTB, RACGAP1, ATP6V1G2, CKAP2L, KIAA1143, PCSK2, NCAPD2, MORC4, IGFBP7, ERI1, CCDC126, CNN2, FRZB, BET1, CENPU, SNHG8, GNPNAT1, GAS2L3,
SYNGR2, CDC45, BEX4, HOXD8, INTS2, PMP22, GFPT1, HERC2P3, B4GALNT1, KIF15, CDCA8, EIF2S2, KCNK3, DDIT4, CBR3, CA11, JMY, FZD5, BRIP1, GMNN, DZIP1, FIRRM, SPOPL, HHIP, EOGT,
LMO4, PRLHR, C5orf34, FIGN, TUBGCP3, DONSON, MND1, BCAT1, STAT4, ATAD2, RPL39L, SYCE2, NACAD, TFAP2D, PLXNC1, PCDH17, NFKBIZ, PHKB, CDKN3, SRD5A1, CETN3, MKI67, SDK1, KIF20A, LRP11,
PIK3IP1, RUNDC3B, MYBL2, H2AC25, MCM6, INPP1, PHGDH, FIG4, CDCA2, RPS6KA2, PORCN, SUV39H2, CNTNAP2, LDHA, NQO1, MAP3K7, RHPN2, SLC25A20, MFSD6, FOXR2, MBOAT2, RPS6KA3, POLD2, UFSP1, KNSTRN,
MBNL3, ABAT, FDXR, BIRC5, ST6GALNAC3, ID1, NIF3L1, PLS1, TROAP, UCK2, CENPW, MIS18A, KIF11, CDC37L1, SYBU, SEZ6, CALCB, FKBP1B, ATG12, FOXM1, GCH1, ZNF717, CLSTN3, RBL1, C19orf18,
PCDHGA4, ROBO1, GINS1, H2BC14, MOK, TBC1D9, SKA1, ATP13A3, PPEF1, H2AC8, NAT14, NXT2, CYFIP2, HEBP1, ARL5B, SPC25, TCF19, SLA, PLK1, JUNB, CHAF1B, CDT1, SHISA3, CDC25A, TMSB15A,
SLC44A1, TUBB6, GNG3, ATAD5, CENPF, ANKRA2, TCEAL1, ANLN, RPL31, USP54, VGLL4, ENPP2, NEDD1, CEP128, KIF2C, SESN2, SGSM1, FGF7P3, ERCC6L, MAP7, SYT1, ARHGAP11A, MFAP2, VAT1, GK3,
PEX5L, NAV1, ELOVL4, KIF14, ENPP4, TMEM192, TRAPPC1, DLGAP5, MXD4, NKIRAS1, UHRF1, AS3MT, HMBS, SF3A3, SOX11, MFN1, EXOC5, TRIM29, KIF18B, PIF1, SLIT2, RMI2, CTHRC1, CIT, MCC,
NDNF, DRAM1, CDC6, CPEB4, BRCA1, STIL, EDN1, SMC4, ZNF271P, DPY19L3, TSPAN8, ZNF581, POLD1, TDRP, TMEM130, RILP, TMTC1, C6orf120, SH3BGRL3, GRM8, CXCL12, CDCA7L, KIF13B, CARNMT1, CTNNBIP1,
PBK, BCL11B, GANAB, NXN, CENPO, HJURP, CASP7, GRAMD4, RAP1B, UAP1L1, TRIM55, HAUS7, AKTIP, IL12A, KCTD16, NXPH2, LOC439949, EMC10, TMTC3, CUX2, DDX25, PLEKHA6, ANXA4, NTNG2, SGO2,
PXMP2, NTN4, CFL1, LZTS3, CNTRL, SACK1D, FRAT1, CRNDE, APCDD1, FAM221A, CDKN1A, UBE2C, LYRM1, PRPS2, NQO2, GSKIP, DLEU2, SLC35D3, HES1, PLEKHA2, PCOLCE, UBE2L6, RFPL1S, ADGRL3, ADGRA2,
ALDH5A1, ZGRF1, DCX, CHEK2, PHLDA1, MICU3, MDH1B, MYO6, LOC282997, NTRK1, FAM162A, ADPGK, CDR2, MCRIP2, SIK1, STON1, PKD2, TLN2, PCLAF, PLK4, TSHZ3, CRIP1, ETV4, DHRS1, CDCA5,
GPR137B, DYNLRB2, CCNA2, FANCI, LOC157627, SUSD5, ASH2L, CASP6, TMEM127, LOC100009676, FZD2, CENPM, PALM3, NFKBIE, BARD1, HAUS8, PARM1, THBS4, NUF2, WNK3, FAM131B, FANCG, RFK, PALMD, TYMS

Perturbed factor: JMJD2B (DataSet_03_139)
